CPD003 MCF7 24H-cladribine-10.0
Homo sapiens, Enrichr library LINCS L1000 Chem Pert

Set type: genes differentially expressed after treatment with a drug or compound
Resource: https://clue.io/

Up-regulated or higher (85):
- ACAA2 (acetyl-CoA acyltransferase 2)
- ADAP2 (ArfGAP with dual PH domains 2)
- ADCYAP1 (adenylate cyclase activating polypeptide 1)
- ADH5 (alcohol dehydrogenase 5 (class III), chi polypeptide)
- AK2 (adenylate kinase 2)
- AKR1B1 (aldo-keto reductase family 1 member B)
- ALDH8A1 (aldehyde dehydrogenase 8 family member A1)
- APOC4 (apolipoprotein C4)
- APOE (apolipoprotein E)
- ARL4A (ARF like GTPase 4A)
- ARPC2 (actin related protein 2/3 complex subunit 2)
- ASIC2 (acid sensing ion channel subunit 2)
- ATG9A (autophagy related 9A)
- ATN1 (atrophin 1)
- ATP2B1 (ATPase plasma membrane Ca2+ transporting 1)
- ATP2C1 (ATPase secretory pathway Ca2+ transporting 1)
- ATRAID (all-trans retinoic acid induced differentiation factor)
- ATXN2L (ataxin 2 like)
- BRCA2 (BRCA2 DNA repair associated)
- CA3 (carbonic anhydrase 3)
- CACNA1D (calcium voltage-gated channel subunit alpha1 D)
- CASC3 (CASC3 exon junction complex subunit)
- CCDC106 (coiled-coil domain containing 106)
- CCDC177 (coiled-coil domain containing 177)
- CCDC7 (coiled-coil domain containing 7)
- CCR9 (C-C motif chemokine receptor 9)
- CD4 (CD4 molecule)
- CEBPD (CCAAT enhancer binding protein delta)
- CEP83 (centrosomal protein 83)
- CHD8 (chromodomain helicase DNA binding protein 8)
- CLASP2 (cytoplasmic linker associated protein 2)
- CNOT8 (CCR4-NOT transcription complex subunit 8)
- COLGALT2 (collagen beta(1-O)galactosyltransferase 2)
- COPS3 (COP9 signalosome subunit 3)
- CREB3L1 (cAMP responsive element binding protein 3 like 1)
- DGCR6L (DiGeorge syndrome critical region gene 6 like)
- EDEM3 (ER degradation enhancing alpha-mannosidase like protein 3)
- ELP4 (elongator acetyltransferase complex subunit 4)
- EMG1 (EMG1 N1-specific pseudouridine methyltransferase)
- FAH (fumarylacetoacetate hydrolase)
- FDFT1 (farnesyl-diphosphate farnesyltransferase 1)
- FRS2 (fibroblast growth factor receptor substrate 2)
- FUBP1 (far upstream element binding protein 1)
- GDF10 (growth differentiation factor 10)
- GNL3L (G protein nucleolar 3 like)
- H2BC8 (H2B clustered histone 8)
- HAB1
- HEBP1 (heme binding protein 1)
- HLF (HLF transcription factor, PAR bZIP family member)
- HLTF (helicase like transcription factor)
- HNRNPA3 (heterogeneous nuclear ribonucleoprotein A3)
- HNRNPAB (heterogeneous nuclear ribonucleoprotein A/B)
- HTR5A (5-hydroxytryptamine receptor 5A)
- IFI44L (interferon induced protein 44 like)
- IFT81 (intraflagellar transport 81)
- IL21R (interleukin 21 receptor)
- INTS9 (integrator complex subunit 9)
- KCND3 (potassium voltage-gated channel subfamily D member 3)
- LHCGR (luteinizing hormone/choriogonadotropin receptor)
- LIG3 (DNA ligase 3)
- METTL4 (methyltransferase 4, N6-adenosine)
- MYO1F (myosin IF)
- NABP1 (nucleic acid binding protein 1)
- NOC2L (NOC2 like nucleolar associated transcriptional repressor)
- NR1H2 (nuclear receptor subfamily 1 group H member 2)
- NSUN5 (NOP2/Sun RNA methyltransferase 5)
- NSUN6 (NOP2/Sun RNA methyltransferase 6)
- NUP133 (nucleoporin 133)
- NVL (nuclear VCP like)
- PGGT1B (protein geranylgeranyltransferase type I subunit beta)
- PLK1 (polo like kinase 1)
- PPP2R5D (protein phosphatase 2 regulatory subunit B'delta)
- PPWD1 (peptidylprolyl isomerase domain and WD repeat containing 1)
- PSMB10 (proteasome 20S subunit beta 10)
- PTMA (prothymosin alpha)
- RAC2 (Rac family small GTPase 2)
- RPAP1 (RNA polymerase II associated protein 1)
- RSU1 (Ras suppressor protein 1)
- SH3BP5 (SH3 domain binding protein 5)
- SRCAP (Snf2 related CREBBP activator protein)
- STXBP1 (syntaxin binding protein 1)
- TMEM59L (transmembrane protein 59 like)
- TP53 (tumor protein p53)
- TRIM13 (tripartite motif containing 13)
- UBQLN2 (ubiquilin 2)

Down-regulated or lower (28):
- ANKRD36BP2 (ankyrin repeat domain 36B pseudogene 2)
- AP3S2 (adaptor related protein complex 3 subunit sigma 2)
- CBFA2T2 (CBFA2/RUNX1 partner transcriptional co-repressor 2)
- CCNC (cyclin C)
- CENPC (centromere protein C)
- CEP104 (centrosomal protein 104)
- CHML (CHM like Rab escort protein)
- COA1 (cytochrome c oxidase assembly factor 1)
- CUL9 (cullin 9)
- DAXX (death domain associated protein)
- DEFB1 (defensin beta 1)
- EML3 (EMAP like 3)
- HFE (homeostatic iron regulator)
- HOXB8 (homeobox B8)
- IQCH (IQ motif containing H)
- KCTD12 (potassium channel tetramerization domain containing 12)
- MELK (maternal embryonic leucine zipper kinase)
- MYL9 (myosin light chain 9)
- NGRN (neugrin, neurite outgrowth associated)
- NRG1 (neuregulin 1)
- OXCT1 (3-oxoacid CoA-transferase 1)
- PCMT1 (protein-L-isoaspartate (D-aspartate) O-methyltransferase)
- POLR2L (RNA polymerase II, I and III subunit L)
- PPID (peptidylprolyl isomerase D)
- PTPN13 (protein tyrosine phosphatase non-receptor type 13)
- S100A13 (S100 calcium binding protein A13)
- SMNDC1 (survival motor neuron domain containing 1)
- THAP11 (THAP domain containing 11)
